LJP005 MCF7 24H-dasatinib-1.11
Homo sapiens, Enrichr library LINCS L1000 Chem Pert

Set type: genes differentially expressed after treatment with a drug or compound
Resource: https://clue.io/

Up-regulated or higher (48):
ADGRG6 APOA1 C4BPA CD163 CD302 CD44 COBL CXCR4 DIO1 ELF3 FGFR2 GRB7 GUCY1A1 H1-0 IER3 IFI27 IFI44L IFI6 IGFBP2 IGFBP3 IGFBP7 IRS2 ITM2C LAMA3 LDLR
LOC100505650 LPGAT1 LXN MAFB MSLN MTUS1 MX1 NUPR1 PEG10 PLAAT4 RAP1GAP RFX5 RNASE1 SELENBP1 SELENOP SERPINA5 SERPING1 SGCE STAT1 SYBU TACSTD2 VAMP8 WFDC2

Down-regulated or lower (28):
PTGER4, UGDH, SNAI2, KRT17, C6orf62, NID2, INPP4B, ODC1, KRT5, SERPINB5, GPRC5A, SMAD3, KRT14, ENC1, SERPINB2, EGLN3, LRRN3, NOTCH1, KIF21B, ADORA2B, LOXL1, CCL5, LTF, TUBA4A, ACTG2,
ITM2A, CST7, TRBC1
